Organism: Homo sapiens
Source: Enrichr library LINCS L1000 Chem Pert
Set type: genes differentially expressed after treatment with a drug or compound
Resource: https://clue.io/

Up-regulated or higher (75):
IL22RA1, NPTN, IL16, HESX1, ARL2BP, GTF2H2B, NR0B1, ATP6V0A1, FBXO24, DBP, ECHDC2, ACTL6B, CARMIL1, EDNRA, DR1, DDX31, AURKA, NPHP4, CAPRIN1, MIA2, ABCA6, CAPN10, DICER1, APBA1, FERMT2,
AFF1, ADA, BLOC1S1, ADCK2, GTPBP8, HNF4A, CLN8, APEH, H2AX, HAVCR1, ITGB5, AKR1C1, SYTL2, ATP6V1F, ADAR, XK, ADCYAP1, KNL1, AGPAT2, ITGB6, CEP68, ID4, AKR1C3, FOXI1, NRP1,
ADH5, GHR, CEP85, ATXN2L, NR0B2, TDRD3, KAT8, DTNA, ATP6V0E1, NEU2, ENSA, EPB41L1, GAPDH, CLU, BCL6, DPT, CACNB2, EIF4E, AP1S1, ISYNA1, MACROH2A1, AGRN, KATNA1, PLS1, CCDC144A

Down-regulated or lower (37):
NTRK2, ZYX, TIMM17B, SKIC2, FBRS, APOC4, ZNF787, C6orf62, CDHR1, CLSTN1, PIK3R3, TGFBR2, ZNHIT6, ZNF91, RPS6, RAB27A, ZSCAN12, COL6A1, ADAM3A, ZNF783, ZSCAN16, ZNF79, EED, ASGR2, ZNHIT2,
PLA2G4A, DIPK2B, CRYZ, ANXA5, BRCA2, CEP57, ZNF862, STAT5B, DUSP4, PDIA6, TUBB6, ZNHIT3

Gene list: CPC012 MCF7 24H-BRD-K69888333-10.0
